Organism: Homo sapiens
Source: Harmonizome dataset LINCS L1000 CMAP Signatures of Differentially Expressed Genes for Small Molecules
Set type: small molecule perturbation
Association: gene-small molecule associations by differential expression of gene following small molecule perturbation
Measurement: gene expression by L1000 assay

Increased expression (93):
- 1060P11.3
- ADAMTS1 (ADAM metallopeptidase with thrombospondin type 1 motif 1)
- AHR (aryl hydrocarbon receptor)
- AKR1C3 (aldo-keto reductase family 1 member C3)
- ALCAM (activated leukocyte cell adhesion molecule)
- ANXA5 (annexin A5)
- ATP2B1 (ATPase plasma membrane Ca2+ transporting 1)
- BASP1 (brain abundant membrane attached signal protein 1)
- BBX (BBX high mobility group box domain containing)
- BNIP3L (BCL2 interacting protein 3 like)
- CARMIL1 (capping protein regulator and myosin 1 linker 1)
- CDKN1C (cyclin dependent kinase inhibitor 1C)
- CLIC4 (CLIC family member 4)
- COBLL1 (cordon-bleu WH2 repeat protein like 1)
- COCH (cochlin)
- CPVL (carboxypeptidase vitellogenic like)
- CSGALNACT1 (chondroitin sulfate N-acetylgalactosaminyltransferase 1)
- CXCL14 (C-X-C motif chemokine ligand 14)
- CXCL2 (C-X-C motif chemokine ligand 2)
- CXCL3 (C-X-C motif chemokine ligand 3)
- CXCL8 (C-X-C motif chemokine ligand 8)
- CYBRD1 (cytochrome b reductase 1)
- CYP1B1 (cytochrome P450 family 1 subfamily B member 1)
- DCN (decorin)
- DDIT3 (DNA damage inducible transcript 3)
- DDIT4 (DNA damage inducible transcript 4)
- DDX3Y (DEAD-box helicase 3 Y-linked)
- DDX42 (DEAD-box helicase 42)
- DHCR24 (24-dehydrocholesterol reductase)
- EGFR (epidermal growth factor receptor)
- EIF1AY (eukaryotic translation initiation factor 1A Y-linked)
- EIF2AK3 (eukaryotic translation initiation factor 2 alpha kinase 3)
- ENPP1 (ectonucleotide pyrophosphatase/phosphodiesterase 1)
- F13A1 (coagulation factor XIII A chain)
- F2RL1 (F2R like trypsin receptor 1)
- F3 (coagulation factor III, tissue factor)
- FADS1 (fatty acid desaturase 1)
- FAM171A1 (family with sequence similarity 171 member A1)
- FKBP5 (FKBP prolyl isomerase 5)
- FOLH1 (folate hydrolase 1)
- FOXC1 (forkhead box C1)
- FOXO3 (forkhead box O3)
- FUT8 (fucosyltransferase 8)
- GFPT1 (glutamine--fructose-6-phosphate transaminase 1)
- GMDS (GDP-mannose 4,6-dehydratase)
- GNAI1 (G protein subunit alpha i1)
- GNG11 (G protein subunit gamma 11)
- GOLGA8A (golgin A8 family member A)
- HERPUD1 (homocysteine inducible ER protein with ubiquitin like domain 1)
- HPRT1 (hypoxanthine phosphoribosyltransferase 1)
- HSD17B7 (hydroxysteroid 17-beta dehydrogenase 7)
- ITM2A (integral membrane protein 2A)
- KCNK1 (potassium two pore domain channel subfamily K member 1)
- KDM5D (lysine demethylase 5D)
- KLF5 (KLF transcription factor 5)
- KLHL21 (kelch like family member 21)
- LDLR (low density lipoprotein receptor)
- LRRFIP1 (LRR binding FLII interacting protein 1)
- MAP7 (microtubule associated protein 7)
- MET (MET proto-oncogene, receptor tyrosine kinase)
- MS4A4A (membrane spanning 4-domains A4A)
- MYH11 (myosin heavy chain 11)
- NEAT1 (nuclear paraspeckle assembly transcript 1)
- NFIL3 (nuclear factor, interleukin 3 regulated)
- PCP4 (Purkinje cell protein 4)
- PLA2G2A (phospholipase A2 group IIA)
- PLEKHB1 (pleckstrin homology domain containing B1)
- PLN (phospholamban)
- PPP3CA (protein phosphatase 3 catalytic subunit alpha)
- PTGDS (prostaglandin D2 synthase)
- PTGS2 (prostaglandin-endoperoxide synthase 2)
- RARRES1 (retinoic acid receptor responder 1)
- SAP30 (Sin3A associated protein 30)
- SGK1 (serum/glucocorticoid regulated kinase 1)
- SLC27A2 (solute carrier family 27 member 2)
- SLC31A2 (solute carrier family 31 member 2)
- SLC38A1 (solute carrier family 38 member 1)
- SLC7A11 (solute carrier family 7 member 11)
- SOX9 (SRY-box transcription factor 9)
- SPINK1 (serine peptidase inhibitor Kazal type 1)
- STK39 (serine/threonine kinase 39)
- SYNJ2 (synaptojanin 2)
- SYT1 (synaptotagmin 1)
- TESC (tescalcin)
- TFPI (tissue factor pathway inhibitor)
- TGFBR2 (transforming growth factor beta receptor 2)
- TIPARP (TCDD inducible poly(ADP-ribose) polymerase)
- TLR4 (toll like receptor 4)
- TM4SF1 (transmembrane 4 L six family member 1)
- TNFSF13 (TNF superfamily member 13)
- TRIM2 (tripartite motif containing 2)
- TSPAN8 (tetraspanin 8)
- VSIG4 (V-set and immunoglobulin domain containing 4)

Decreased expression (47):
CORO1A CSRP2 PTPRK CNPY3 CEACAM8 MAGEA12 FABP5 CCL5 FABP4 MEF2C MFAP2 CAV1 SULF1 IKZF1 LMNB1 EDN1 CDC20 SLC2A4RG SHOX2 SLC5A6 DEFA4 TNS1 CST7 TCF4 MYBL1
ANXA6 TNFRSF11B CRABP2 AZU1 TRIB2 XIST CRYBG1 MMP9 PRG2 NLRP2 CTAG2 TNIP1 VCAM1 GREM1 SPRY4 PMM2 RBP1 SPRED2 PLSCR3 RGCC MAGEA3 MAGEA4

Gene list: BRD-K10705233_GW405833 hydrochloride_RMGI_6.0_h_40.0_um
